# Cell-essential genes in A-375

Organism: Homo sapiens
Source: BioGRID ORCS
Library: Avana (CRISPRn, knockout, Cas9)
Format: Pool, negative selection
Genes scored: 2347
Analysis: STARS
Hit criterion: Score.2 (FDR) < 0.1
Study: Doench JG (2016), PMID 26780180

Negative selection screen with the Avana library screened in the lentiGuide vector (A-375 cells; STARS analysis at FDR < 10%).

Hits (1068):
DYNLRB1, PSMA6, RPL4, RPP21, WDR18, AIRIM, RPL32, RNGTT, FCF1, WDR43, UBE2M, WDR74, ARMC7, DUX4L4, DUX4L7, YRDC, RPL34, TXNL4A, POLR2L, DUX4L3, DUX4L1, EIF3B, DPAGT1, RPSA, PSMB6,
RAN, PSMA7, XAB2, RPL19, LTO1, RPS13, HSPE1, RPS20, EIF2S1, SUPT16H, RPS24, RBBP4, SARS1, MRTO4, TOP2A, RPS18, PPAN, PPAN-P2RY11, SNRPE, EEF2, RPL11, BUB3, GTPBP4, PSMD14, ATP6V0C,
HNRNPU, RPS3A, RPL13, NOP56, DHFR, POLR3H, ELP6, OSGEP, RPL6, PWP2, ANAPC2, SRSF7, RPS2, PELP1, GEMIN5, RPS6, POLD3, FARSB, ARL2, RPS9, RPL8, H3C13, PDRG1, RPRD1B, DHX37,
RPS15A, SF1, SS18L2, DDX54, CIAO1, CARS1, RPS17, CRCP, RPL23A, DHPS, RPS28, MARS2, AQP7, RNASEH2C, RPL3, RPS4X, KPNB1, H3C14, H3C15, TSR2, NEDD8, NOP2, ADSL, SF3A2, RPL17-C18orf32,
RPL17, RPL18A, DDB1, RPL9, TPT1, MAK16, PRMT1, POLR2J, POLR2J3, POLR2J2, CDC45, DYNC1H1, RPS29, KIF18A, HMGCS1, PKD1L1-AS1, POLR2E, PSMB5, SOD2, PSMA3, GOLGA6L1, GAPDH, INTS11, MEN1, HNRNPH1,
DNAJC9, MCM5, RPS15, INTS6, PRPF19, TIMM10, U2AF1, CPSF2, RPL24, RCC1, MTOR, NXT1, RPL31, PRELID1, RPL12, HNRNPK, HSPE1-MOB4, TARDBP, ILF3, SNRPB, TXN, DBR1, PSMC3, ZNF626, EIF2S3,
WDR82, YARS2, SLIRP-OT1, SRBD1, CDC16, CHD4, EIF4A1, LSM12, BIRC5, ELP3, ALDOA, SNRPF, DDX56, MTREX, ROMO1, IFITM3, RPL18, HSPA9, NUDT21, RUVBL2, NPM1, ETF1, AARS1, EEF1A1, DKC1,
MYC, RPS5, TUBB, COASY, EIF3I, FAU, NMD3, NIP7, INTS9, GINS3, RPS12, PLA2G10, VARS1, CTCF, H2AC18, H2AC19, TINF2, MOCS3, SNRPD1, TRIAP1, TPI1, GPN1, PGD, KIF11, PSMG4,
ELP5, TUBGCP2, TUBB8, MAPK1, RPLP0, HAUS1, RPL29, RSL24D1, RPLP2, RPL10A, RANGAP1, MASTL, RAD9A, WDR5, NHLRC2, SNRPC, CLP1, TIMM13, RPS10, ENO1, RPL35, VARS2, CDC37, CHMP6, RRM1,
SBDS, MMS22L, POP5, SNU13, RUVBL1, MCM6, NBPF15, CPSF3, CDK7, SRSF1, GUK1, HNRNPC, CPSF4, YARS1, RABGGTB, NARS1, ARRDC1-AS1, EARS2, EIF4A3, DNAJC17, XRN1, AMD1, SOD1, POLE, DUT,
KRT8, GET3, NPIPB5, AHCY, RBM25, SNRNP200, TIGD1, AFG2B, NHP2, GINS2, GPN2, SPOUT1, PRPF38A, CDC5L, CENPA, RPL14, RPL37, PSMC1, NLE1, PLK1, SF3B3, UTP15, POLR2D, SHQ1, HSPD1,
PGAM1, HYOU1, RPL13A, UBE2D3, CCT8, IPPK, PDCD2, EIF2B3, GMPPB, RRM2, CKAP5, ATP1A1, RRAGA, CHMP2A, LRR1, MRPS21, BRF2, AK6, BYSL, LYRM4, CDC123, MSTO1, PRMT5, FAM86B1, RRS1,
TARS1, COPB2, FARSA, WEE1, SOX10, POLR3A, ATP6V1A, CYCS, UNC50, RPL7, MRPL4, NOL10, GNL3L, POLR1C, XPO1, EXOSC8, VRK1, BRIX1, UBA1, ACSL3, POLE2, RPS14, PPIL1, PPIA, MCM2,
PGK1, LSM2, COPA, ATP6V1B2, RUMY4, DNM2, H2AX, NELFB, TANGO6, SNRPA1, CPSF1, RRN3, TOP3A, DNLZ, DHODH, MRPL20, PMPCB, TIMELESS, RFC3, PRPF8, DIDO1, ATP6V1G1, TRAPPC5, MAT2A, BUD31,
SUMO2, URB1, RPLP1, MRPL43, SKP1, UMPS, SPC24, RPS26, ESPL1, PSMD4, HCFC1, TRAPPC1, CDAN1, RPS11, PKMYT1, TUBA1C, BRAF, EIF3E, MVK, DHX33, TAMM41, VCP, HJURP, STRAP, PAICS,
ANAPC11, MMS19, MRPL21, C3orf38, NOL6, RPS16, AP2M1, PES1, HNRNPA1, HAUS3, PABPN1, RPS7, DYNC1I2, SDHD, DNM1L, SMC4, THOC3, PSMD1, ALG1, GGPS1, BANF1, DONSON, IPO9, OXSM, SNAPC4,
UROD, UTP4, GOLGA6L6, ACTB, SRSF6, NOP9, PPP2R1A, CIAO3, MRPS12, RPS3, RPP30, PPWD1, VPS25, SPDYE2, POLR2G, CHMP4B, NDC80, LCE1C, PFDN1, MTPAP, PPP4C, PFDN2, RPS27, NAA15, DDX19A,
TELO2, NAA50, DTL, SMU1, PAK1IP1, DCLRE1B, PSMB2, ACTR2, RPS19, DNAAF10, TCP1, WDR24, INCENP, ELOB, LCE1A, VPS18, MRE11, RPA3, RPS8, IARS1, NOP58, PSMA1, ATL2, POLR2I, ACIN1,
LSM3, CYC1, UBA52, GPN3, CMTR1, RNPC3, FTH1, PSMD13, LIMS1, INTS1, TUT1, EIF3A, KATNB1, PSMA2, TUBG1, CSNK2B, DDX51, NCBP2, POLR1A, HARS2, NUP43, HNRNPCL1, RACK1, CHAF1B, TBC1D3C,
TBC1D3H, TBC1D3, TBC1D3G, EIF1AX, IMP3, SYS1, RAC1, SARS2, SRSF3, PRKRA, CHERP, FAM25G, FAM25C, FAM25BP, PRC1, IPO11, HAPSTR1, ARF1, BUD23, TSR1, MPHOSPH10, EIF2B2, RPL15, TBC1D3B, IK,
BARD1, LUC7L3, NUP133, POLR1B, CAD, PPP1R2, MRPS5, PSMD7, PTK2, RABGGTA, NFS1, BMS1, MNAT1, PSMC5, GLRX5, PIK3C3, ELOC, SNRNP40, MRPS2, RPL10, EIF5AL1, ACTG1, TICRR, SNRPD2, YEATS4,
UTP3, SNF8, PCBP2, TEDC1, AGAP4, SACM1L, KIF18B, SUPV3L1, RPE, PGS1, SNRNP27, POLR1E, INTS3, SF3A1, PRPF38B, DOHH, CSNK1A1, ATP6V1F, POP4, HEATR1, ANAPC1, SEH1L, TTC27, SDHC, GTF2A2,
NSF, ACO2, BTF3, ABHD11, RTCB, IMP4, EXOSC4, GART, RAB18, SUPT4H1, SFPQ, RBM22, GRWD1, PTPMT1, RPIA, FEN1, RPTOR, EIF3D, YJU2, SNAPC5, MRPL45, CDK1, TFRC, TRNT1, NPIPA3,
NPIPA2, NPIPA1, LRRC37A, SNRPG, H2BC11, KRABD5, DDX10, MCM3, ZNF254, NUP93, PUF60, MRPL2, NBPF10, EIF2B5, UBE2N, RPL41, TERF2, NUBP2, TOMM20, EIF3CL, SF3A3, RFC2, AHCTF1, CHD1, RPL5,
EIF5, SPTLC1, RBBP6, MRPS6, FAM86B2, POLR2B, CTU1, GOLGA8J, GOLGA8K, HSPA5, HUWE1, COX6C, ARGFX, SAP18, VMA22, UBIAD1, SSRP1, CCT3, ZPR1, PPP6C, PRPF31, ABCE1, CDK9, MAP2K1, WDR12,
SMG1, RPL36AL, FNTA, DCPS, H2AZ1, EIF1AD, MED30, ESF1, POTEB3, POTEB2, MARS1, GTF2H2C, GTF2H2, LONP1, TOMM40, GOLGA6L9, H2BC7, ATIC, CFAP20, SDHA, HIRA, GET1, CCND1, ANAPC4, SPDYE1,
AQR, TSLIG3B, RACGAP1, RIOK2, OIP5, ZNF676, SRSF2, MRPL18, YY1, CCT2, EEF2KMT, TSC2, COPG1, SRP54, ZMAT2, NUS1, OR7E24, CDC42, NOB1, MOB4, URM1, SPDYE3, HSD17B10, MRPL49, MAD2L1,
EIF4B, EIF6, DHFR2, EFTUD2, RNF168, CDIPT, ALG13, FOXD4L6, FOXD4L3, FOXD4L4, DEK, ANKRD20A3P, ANKRD20A1, ANKRD20A4P, ANKRD20A2P, RRP7A, NEDD1, SAE1, NUTF2, RRP12, PCBP1, MFAP1, NPIPA5, SMC2, DDX55,
EMC3, RPL7A, GOLGA6C, MAD2L2, MED8, ZNHIT2, TONSL, PKM, LSM4, CHCHD2, PLK4, PSMB3, GNB1L, ANKLE2, TCOF1, PCNA, PHB1, THAP1, TMED10, SRP14, XRN2, CIAO2B, LSM7, CACTIN, YEATS2,
ELP2, LAMTOR2, TAF1C, ACTR8, HSCB, DRAP1, RANBP1, CWC22, RFC4, RPL26, SLC39A7, SNW1, DHDDS, CDRT15P3, VPS41, POLR2A, LINC03124, DHX36, PKD1, ZMAT5, TUBA1B, PPAT, RPL36, PPA1, EIF4E,
MTHFD1, HDAC3, H2BC18, UPF2, WDR55, CUL2, KARS1, RPL39, CDC7, RUMY2, RUMY1, NDUFAB1, COPS3, NBPF11, ILF2, PAM16, SCGB1C1, TEDC2, CHEK1, TPRKB, DDX21, TUFM, PDCD11, TOPBP1, RBMX,
PSMD3, MRPL51, CDCA8, SUMO4, POLR3B, COX11, RPS27A, GEMIN4, PARS2, NR2C2AP, TXNL4B, SON, TTI1, CHMP5, MED6, NCAPG, CENPK, NOL9, SRP9, TRAPPC8, NCBP1, CDC27, CSTF1, SKIC8, POLR2F,
AFG3L2, FLII, SF3B1, NOC3L, RPL27, HSPA14, TBL3, COPZ1, H2BC15, PLRG1, SEC61A1, NOC4L, DMAP1, CDK11A, TBCA, G6PD, ZCRB1, TAF6, RMP64, ITPA, ACTR1A, TFDP1, AKIRIN2, ZNF816-ZNF321P, DDX18,
TAF4, ALG2, GTF3C6, PABIR1, PPA2, PSMB4, EMC1, UBE2L3, SRSF11, NELFCD, NDOR1, AARS2, SF3B6, KRTAP4-2, H2BC21, ZNHIT3, DDX6, U2AF2, DDX41, LINC02860, TLCD1, RNPS1, VPS72, DDX23, TOMM22,
ZNF492, TRMT112, NACA, COX7C, NUDT4, BOP1, NDUFB10, POLD1, NAA20, UTP18, ST20, LARS2, BCAR3, PMPCA, DENR, NCAPD2, TRAPPC3, RPN1, XRCC3, ATP2A2, LCE1E, NCAPH2, MBTPS1, BRD2, PSMG2,
NELFA, DDX47, ZNF207, CCT7, SEC13, HARS1, PRELID3B, OSTC, FOXD4, HTATSF1, TUBGCP4, CAPZB, BANP, LCMT1, LRPPRC, EXOSC1, UBTF, SPDYE2B, RAE1, DAD1, RPAP2, POLR3F, ADAR, ERCC2, ATP6V1E1,
DTYMK, CSNK2A3, BRAT1, HNRNPL, SNAPC1, ZBTB11, RCL1, SSBP3, TPR, MFN2, CCT4, FDXR, PSMA4, MCM7, TTC4, GTF2E1, PSMD6, VPS29, NOL12, VPS45, EIF3F, SKA3, PTPN23, GTF2H1, WARS2,
CDC73, DAP3, ATP6AP2, DDX49, LSM11, CIAPIN1, RSL1D1, DCTN5, GPR62, PPP2R3C, EFL1, PHB2, THOC2, MED4, NSA2, EIF2B1, COX4I1, RBBP7, NEDD4L, DHX9, CLTC, CENPN, MRGBP, GET4, NPLOC4,
RGPD8, RGPD6, RGPD5, EIF2S2, NMT1, NOP16, DHX8, ELAC2, GINS1, GOLGA6L10, PNN, XRCC6, DCTN6, PSMB7, PPIAL4A, PPIAL4D, PPIAL4C, GTPBP8, SRP72, CTR9, PPP4R2, EEF1B2, COA6, LARS1, ORC6,
BHLHA15, GFM1, ING3, EIF5A, NUP62, UBE2I, PYM1, EIF1, TWNK, NUP50, SF3B5, RBM17, ALG11, HAUS5, CCT5, SSU72, KIF23, AP2A1, TP53RK, UBL5, TAF8, AP2S1, SNRNP70, MRPL44, DDX11,
ERH, ARPC4-TTLL3, OGT, GTF2H4, RILPL2, POLR2C, RPP14, ADAT2, NBPF3, SNRPD3, SLC35B1, COPS5, HNRNPM, CCT6A, BCS1L, FRG1, PSMC6, TIMM44, PRKRIP1, RAD51C, MRPL47, IPO7, ZNF559, PAFAH1B1, FDX2,
TTF2, FAM133B, SCD, IARS2, ZNF273, CEP43, RPS21, RBM14, RBM14-RBM4, LAMTOR3, MEPCE, CDC23, QARS1, ISY1, HAMP, MRPL53, H3-3A, FCGR1BP, ZNF85, GPHRB, UPK3BL1, POLA2, GARS1, RPS25, VPS28,
EIF3G, CTU2, TYMS, DHX15, PNPT1, UPF1, LAS1L, SMC1A, PSMA5, SDHB, UQCRC2, NAA30, MVD, BCAR1, PDE4DIP, GRPEL1, PTCD3, WDR77

Cells: A-375 (Melanoma Cell Line)
Setup: Timecourse, 3 Weeks
Phenotype: cell proliferation
